Silenced gene: NEDD1
Species: Homo sapiens
Database: CM4AI KOLF21J CRISPRi Gene Perturbation Atlas, Harmonizome

Up-regulated genes (450):
CACNG8, TRIM46, SYNJ1, OPN3, DGKK, ADCK1, ABCB5, QTRT2, MAST1, BTNL2, STX5, CACFD1, TMC6, ART3, TMEM167B, SPPL2B, PHKG2, PDE4A, RDH12, RTL6, KCNMB2, MFSD2B, JAM3, ATP1B2, UBE2D2,
PET117, CYB5R5, ATP8B1, CSK, GPR62, L3MBTL1, GRPEL2, C6orf136, PDE4D, SIX4, ZFYVE27, SLC16A1, TSLIG3C, STPG1, FLYWCH1, ZFPM1, SAMD13, APC2, GPRC5B, RFTN2, FOXJ2, TNFRSF10C, NAPB, MT1F, FAM24B,
CCDC110, SPICE1, FAM174B, CNOT6L, POGK, DLK2, NSMCE3, OMG, TOPBP1, OSGEPL1, U2SURP, TAPT1, TRPC4, CCND1, SNCG, SMN1, MPND, ANKRD13A, SP140, TTC8, QRFPR, RNPC3, TEX15, RGS2, BARX1,
NRG1, CLSTN3, ZNF529, EPOP, SPDYE12, SYT12, H4C4, IKZF4, ZNF418, CFAP36, TMPRSS2, CACNB1, HADHB, GEMIN6, IL6R, BRSK1, MEI1, ZNF483, HACE1, SPATA2, TMOD2, CA5B, SCHIP1, COL10A1, PLA2G6,
TAF13, LMOD1, NBAS, FSIP2, NUDT2, TNIP1, AKR1C3, SKAP2, PIK3CA, ADGRG2, SIAH2, PHACTR1, H2BC14, ABI3, PYCR2, TEX264, LIPG, CCDC71L, ACAD11, LDLRAP1, GHR, ISY1, DNAJA4, RHBDL3, CRIPT,
STAM2, DCAF13, CD3E, FBXO43, SYTL2, MICB, TIPE3, CNIH2, PRSS8, ANKRD13D, ZMAT3, NEIL2, CIMIP3, CCDC122, SUMO4, MARCHF11, CCT3, CLDN19, ANLN, H2AC25, PLSCR3, FBXW9, E2F6, VWDE, BACE2,
CST3, SRRM4, FARP2, RHD, NMI, ERCC3, KCNJ14, DHRS4L2, EXO1, CASP7, COLQ, METTL6, EAF2, TSC22D4, NIN, GFRA2, GPX7, DNAAF11, NOS3, M1AP, H4C16, MON1B, SMIM18, B3GAT3, ANKRD33B,
ZBTB37, PLIN3, ZNF776, PTPN5, PSENEN, DSC2, PUS10, IKBKE, RNF135, TUSC2, ACRV1, LRRC17, NELFCD, TRAK2, ASTN1, GRM5, MAX, UGP2, CAMK2N2, FMN1, VLDLR, IDNK, ARL3, PLXNC1, MICALL1,
TM7SF2, NXNL2, DIABLO, SLC37A4, CLOCK, VARS2, TRPC6, PLEKHG3, ZBTB7C, SMIM29, EMC7, DSG2, PPP1R13B, RPL7L1, ZNF354B, SGK1, DCAF12, OLFM3, SHOC1, COQ10B, SHANK1, TUBGCP4, ADRA1A, MEMO1, CD276,
DPF1, VAC14, SPIN2A, RNF126, ALG5, LAD1, PUS3, ZNF654, DNAH7, PGBD2, LMLN, SCARF2, ADAMTS17, KCNIP4, INF2, ADAMTS10, RPTOR, ABCB8, WDR17, PIP5K1B, SLC25A44, SDHAF1, ACSF2, MEI4, CRTC1,
RNF121, SEPTIN5, CCDC148, BLACAT1, STRIP2, GALNT12, SIRAL2, BIVM, TOM1, DDIT4, DUSP5, H2AC4, GPALPP1, RAB37, FCN3, SERHL2, DYRK1B, SLC13A4, IL17RE, LRRC57, ESPNL, SEMA3G, EME1, MAGI2, SPAG1,
MFSD11, SLC12A1, ABCB10, SLC41A2, SEMA3D, SCN1A, FSBP, ASF1A, PTPN2, MTIF2, CDH18, SOSTDC1, CLC, DHRS2, FBXW11, UBQLN4, ATOSA, CD58, NUDT19, ZNF345, ALDOA, ZFYVE28, HHAT, BEST1, ZC2HC1A,
L3HYPDH, MEOX2, ISM1, MED23, RND1, INAFM2, SARS1, NRCAM, SFT2D3, BAD, KRT7, POLH, SOX10, CHRNA3, C2orf92, ITGB1BP2, KCNG1, DNAJC5G, ACAP3, EDA2R, SLC47A1, GAA, LAMC3, CSNK1G1, ITGB7,
ARHGAP30, SNCAIP, MAFA, TMCO6, FECH, NCAPH2, RAB9A, SLC16A7, LIMS2, LAGE3, TSNARE1, DFFB, GABARAPL1, ZNF280C, IGF2R, NSUN4, TOMM34, RRN3, TPP1, SERPINB6, SRPK1, SUSD4, ARGLU1, CEP76, BCKDK,
IQGAP3, RAPGEF4, TTC22, KHK, HFM1, ZNF551, ZNF891, WFDC10A, TMSB15B, PPL, JAML, LNX2, CACNA1E, TSSC4, SHISA7, AASDH, SLC25A35, NAXD, ABCB6, NANOG, INTS14, HERC3, KLHL15, FAHD1, PRTG,
KLHL24, KANK2, TMEM18, SULF2, ZNF605, IRAG2, PBX3, BICRA, PYY, FSIP1, ATP13A4, ZSWIM1, ENPP1, ZNF112, MRGPRF, C12orf56, GJC3, SEPTIN4, SPA17, ANKRD9, USP37, ATP6V0A2, SLC9A1, POFUT3, SCARA3,
NXPH4, CTF1, P2RY13, ZPBP, MRAS, CAVIN4, ASPHD2, COPZ1, MAPKBP1, ATP6V1G2, DAAM2, GGT1, TMCC2, CCDC102B, NMB, HERPUD2, HLA-E, KIAA0513, RBBP9, MBNL3, GLIS2, SIRT7, ZNF573, RING1, C10orf95,
HILPDA, PHC2, CRIPTO3, SEMA5B, LHCGR, PRRG3, MOSPD1, COL5A1, LIN37, BAMBI, GRIK3, SHROOM2, MTR, GPR139, PIM1, ZNF549, DRC4, CR1L, BCORL1, ASCC2, NICOL1, ITGB8, SHC2, NAP1L2, MRPL47
